Set: CPC016 ASC 24H-chloroxine-10.0
Species: Homo sapiens
Database: Enrichr library LINCS L1000 Chem Pert
Set type: genes differentially expressed after treatment with a drug or compound
Resource: https://clue.io/

Up-regulated or higher (40):
- ABCG1 (ATP binding cassette subfamily G member 1)
- ABHD5 (abhydrolase domain containing 5, lysophosphatidic acid acyltransferase)
- ACHE (acetylcholinesterase (Yt blood group))
- ADAM20 (ADAM metallopeptidase domain 20)
- ADGRE5 (adhesion G protein-coupled receptor E5)
- ALDOB (aldolase, fructose-bisphosphate B)
- ALMS1 (ALMS1 centrosome and basal body associated protein)
- ANKRD36BP2 (ankyrin repeat domain 36B pseudogene 2)
- AQP1 (aquaporin 1 (Colton blood group))
- ARRB2 (arrestin beta 2)
- BABAM2 (BRISC and BRCA1 A complex member 2)
- BAIAP2 (BAR/IMD domain containing adaptor protein 2)
- BCLAF1 (BCL2 associated transcription factor 1)
- CASP1 (caspase 1)
- CD69 (CD69 molecule)
- CD7 (CD7 molecule)
- CENPM (centromere protein M)
- CEP164 (centrosomal protein 164)
- CHD8 (chromodomain helicase DNA binding protein 8)
- CLDN7 (claudin 7)
- CNOT6 (CCR4-NOT transcription complex subunit 6)
- COPE (coat protein complex I subunit epsilon)
- CRIPT (CXXC repeat containing interactor of PDZ3 domain)
- EAF2 (ELL associated factor 2)
- EMG1 (EMG1 N1-specific pseudouridine methyltransferase)
- FAM163A (family with sequence similarity 163 member A)
- GOLGB1 (golgin B1)
- HDGFL3 (HDGF like 3)
- IGFBP2 (insulin like growth factor binding protein 2)
- ITGA8 (integrin subunit alpha 8)
- LDAH (lipid droplet associated hydrolase)
- MELK (maternal embryonic leucine zipper kinase)
- NTRK2 (neurotrophic receptor tyrosine kinase 2)
- PDIA6 (protein disulfide isomerase family A member 6)
- PPP1R17 (protein phosphatase 1 regulatory subunit 17)
- RASGRF1 (Ras protein specific guanine nucleotide releasing factor 1)
- TMEM109 (transmembrane protein 109)
- TNFRSF25 (TNF receptor superfamily member 25)
- TNFRSF4 (TNF receptor superfamily member 4)
- UTP14A (UTP14A small subunit processome component)

Down-regulated or lower (55):
- SYTL2 (synaptotagmin like 2)
- ARHGAP28 (Rho GTPase activating protein 28)
- KIAA0509
- PYCR3 (pyrroline-5-carboxylate reductase 3)
- TGM1 (transglutaminase 1)
- FOXM1 (forkhead box M1)
- ULK2 (unc-51 like autophagy activating kinase 2)
- PRKX (protein kinase cAMP-dependent X-linked catalytic subunit)
- NRXN2 (neurexin 2)
- EMX2 (empty spiracles homeobox 2)
- ATP6V0A1 (ATPase H+ transporting V0 subunit a1)
- HTR5A (5-hydroxytryptamine receptor 5A)
- P2RY2 (purinergic receptor P2Y2)
- PTPN21 (protein tyrosine phosphatase non-receptor type 21)
- DYNLT3 (dynein light chain Tctex-type 3)
- HSPG2 (heparan sulfate proteoglycan 2)
- PRKCI (protein kinase C iota)
- SIGLEC8 (sialic acid binding Ig like lectin 8)
- BTBD7 (BTB domain containing 7)
- OAS1 (2'-5'-oligoadenylate synthetase 1)
- DIPK2B (divergent protein kinase domain 2B)
- IL12A (interleukin 12A)
- AP1S1 (adaptor related protein complex 1 subunit sigma 1)
- HUNK (hormonally up-regulated Neu-associated kinase)
- ID4 (inhibitor of DNA binding 4)
- FUT2 (fucosyltransferase 2 (H blood group))
- NFKBIB (NFKB inhibitor beta)
- WASHC3 (WASH complex subunit 3)
- IFT122 (intraflagellar transport 122)
- ETS1 (ETS proto-oncogene 1, transcription factor)
- IDH3A (isocitrate dehydrogenase (NAD(+)) 3 catalytic subunit alpha)
- ITGBL1 (integrin subunit beta like 1)
- PIP (prolactin induced protein)
- KIF22 (kinesin family member 22)
- IDUA (alpha-L-iduronidase)
- DNAI2 (dynein axonemal intermediate chain 2)
- TANK (TRAF family member associated NFKB activator)
- NPHP4 (nephrocystin 4)
- PRPF18 (pre-mRNA processing factor 18)
- BRCA2 (BRCA2 DNA repair associated)
- IRF5 (interferon regulatory factor 5)
- LGI2 (leucine rich repeat LGI family member 2)
- NRF1 (nuclear respiratory factor 1)
- TBC1D19 (TBC1 domain family member 19)
- APOC4 (apolipoprotein C4)
- CTSE (cathepsin E)
- GSAP (gamma-secretase activating protein)
- SEC63 (SEC63 protein translocation regulator)
- PIP4K2A (phosphatidylinositol-5-phosphate 4-kinase type 2 alpha)
- ORC1 (origin recognition complex subunit 1)
- ING1 (inhibitor of growth family member 1)
- KATNA1 (katanin catalytic subunit A1)
- ERAL1 (Era like 12S mitochondrial rRNA chaperone 1)
- INF2 (inverted formin 2)
- ATP6V1F (ATPase H+ transporting V1 subunit F)
